Organism: Mus musculus
Source: Enrichr library Gene Perturbations from GEO
Set type: genes differentially expressed after knockdown, knockout, mutation or overexpression of the named gene
Resource: http://www.ncbi.nlm.nih.gov/geo/

Up-regulated or higher (510):
Ucma Mpc1 Hap1 Spink2 Or10al4 Nfam1 H2bc27 Stfa2 Drc10 Abcb9 Rsph14 Pramel39-ps Ctsc Cfap45 Dmkn Antxr1 Park7 C87499 Ndufb11b Csrnp2 1700057H21Rik Tdpoz9 Zfp560 Crct1 Clu
Tsga8 Edn2 Zscan4c Rcsd1 Lrrn4 Fbxo15 Gpbp1l1 Dio3 Cypt3 Ybx2 Asb12 Tmem252 H2bc22 2410039M03Rik Stmn3 C030006F08Rik Dnah7c Mgst2 Alox15 Plet1 Krt79 Nckap1l Apol6 2610201A13Rik Trem2
Tgfbi Msantd5f6 Zfp217 Qpctl Scamp1 Fgg Oas1e Lmx1a Sts H2-Q2 Arl4d Abcb1b Gm16367 C030014I23Rik Sftpd Lonrf3 9630001P10Rik Morn5 Rarg AI428898 Smim48 Terc Slc22a30 Dync1i1 Dgkk
Tcstv1a Mx2 Mylk2 Pcdh8 Efr3b Slc25a31 C2cd2l Cfap52 Spaca9 S100a13 Tmem119 H2bc4 Ovca2 Skor1 Chst7 Usp17lb H1f2 Pdlim3 Ncoa1 Fam151a Akr1c18 Alox5ap Or8g34 Ulk4 Zfp296
1700010D01Rik Slc6a8 Ctsh Tent5c Or1e1 Defa-rs2 Fig4 Eif1ad15 Pts Tsen2 Thnsl2 Pramel52-ps Rdh1 Msln Asgr2 Smim18 Ppp1r2-ps7 Ceacam19 Pdcd1 Wdr95 Wfdc15a Adipoq Trh Cep57l1 Ckmt1
Teddm3 Gsta1 Magel2 Fam3b Nlrp4c Snai1 Krtap6-5 Os9 Bcl2a1b Krt23 Cacna1s Ift70b Brme1 Or8b35 Lrrc38 Myo1g Pls1 Ropn1l Cox8c Gm11545 Mgll Sycp1 Akr1b8 Gpha2 Ino80
Rasal3 Cox7a1 Dusp28 Or8b57 Chga Cab39 4930557K07Rik Tbx21 Adcy2 Ppp1r27 Coch 4930447F04Rik Ipmk Spesp1 Ltb Sh3kbp1 Rgcc LOC625240 Arg2 Asprv1 Ca6 Slc23a3 1700083H02Rik Plxnd1 Chrm3
Slc6a12 Exoc3l Rxra Il1rl1 Bicc1 Ankrd22 Mroh9 Clca1 Neto2 Cidea Csf2rb Fth1 Usp17lc Tbc1d12 Fgf15 Lgals4 Ly6k 9630003H22Rik Krtap4-13 AA986860 Fam186b Tacr3 Nelfa Pramel7 Eif1ad4
Mchr1 Fcgr3 AF067063 Tax1bp3 Tchh Sardh Amz1 Mtnap1 Kctd12 Cd34 Slc26a2 Sema7a Dmrtc1c2 Tmem158 Slc1a1 H60a 2410137M14Rik Alyref2 Dgat2 Pemt Ube3d 1700024G13Rik Tesc Aldh1a2 Sord
Nat8f2 Oas1a Msx1 P4ha2 Grm5 Hdc C2cd4b 9330153N18Rik Spatc1l Duoxa2 Rbmy Popdc3 Pmaip1 Dppa2 Lypd2 Hspa1a Or10a5 Ninj2 Inpp4b 5031410I06Rik Upb1 Krt75 Pdgfrl H2bc18 Fthl17e
Apobec2 Tex19.2 Echdc3 Ighm Cwc22 Ackr5 Zfp101 Nat8f4 Psmd13 Serpinb1a S100a14 Stk31 Nsg2 Wfdc2 Krtap5-1 Efhb A930009E08Rik Lpar1 Tusc1 Pcnx2 Spz1 Tcstv3 Sting1 4930486L24Rik Evx1
Kctd8 Defa4 Mreg Ddr2 Sdk1 Oas1d Rbp1 Myom3 Anxa10 1110002J07Rik B3galt5 1700010N08Rik H2bc24 Pramel6 Akr1c13 Aloxe3 Isoc2b Sparc Defa1 Cpb2 Pramel48 Tppp3 Vav1 Sapcd1 Card11
Obox3 Ptgds H2ac20 Srsf9 Ripk3 Slc6a13 Rxrg Epm2a Efcab5 Fbxo34 Eif1ad8 Crip3 Prkch Gm7969 Gm9758 Mylpf Hpcal4 Lmod3 Gabra1 Abra Lpo Ssr2 Il3ra Aass 0610005C13Rik
Marveld1 Or6c217 Slc32a1 Eva1a Vax2 Pgcka1 Cd52 Susd3 Ccdc89 E130202H07Rik Padi6 E330037M01Rik Speer4d Glul Sp110 Tmprss12 Pyy Gpx2 Zfp809 Myl10 Tlx2 H4c9 Lrrc17 Slc7a8 Calb1
Clec10a Gsta2 Calca Spty2d1 Treh Glrx 2810416G20Rik Tmc5 Sp140l1 Mrps23 Npm2 Porcn BC061237 Suox Dpf3 Tgm3 Cebpa Psd4 Thy1 Rassf7 Tle6 Eaf2 Thbs2 Robo4 Dapk2
Phf11a Lgals6 Apom Cypt2 Dnajb9 Cd74 Apol7a Ackr2 Ppp3ca Tspan1 Mybpc3 Plcd1 Oas1f Gtf2a1l Tpsb2 Slc11a1 Ptgs1 Lgals9 Limch1 Pif1 BC028528 Agrp Ly6a Eif1ad7 Msantd5f1
Vstm5 Vmn1r227 Gm3643 Kcna1 Speer4cos Obox7 Cyp2s1 Odad4 Gm17767 Il34 Trmt9b 9530049O05Rik Zfp516 Adh7 H2-T13 Zcchc12 Fgf1 Id3 Gchfr Dusp10 Foxk1 BC061212 Muc17 Igfbp7 Mmd2
Sp140l2 Foxo6 Zfp281 Slc38a5 Bcl2l15 Trabd2b Krt71 Defa20 Calcoco2 Insc Smpd3 Cfap161 Cited1 Smc1b BC117090 Plin5 Them4 Ehhadh Pglyrp1 Usp17la Vpreb3 Fam181b Defa6 Stom Oog1
Dazl Cst7 Ccl3 Spdye4b Zfp352 Krtap5-4 1700048B10Rik Cited4 Impact Tmsb15l Hal Uap1 Cpa2 Hspb3 Ly6c2 Or1e22 Sycp1-ps1 Nrap Cimip1 Lonp2 Gsta3 Dll1 Myo1f Or1e30 Or4d5
Ercc4 Casp4 Aqp3 Zfp428 Guca1a Bcap29 Gm10428 Unc93a Foxa2 Ctf2 Fbp1 Gast Rexo1 Wdr17 Arhgef26 Gpd1 Zfp354b Itpkc Nags Tfr2 Dcc Nptx2 Clp1 Pepd Il6ra
Slc46a3 Ddit4l 4930532M18Rik Syce1 Tpo Spns3 Acadvl Esam Defa23 Fxyd4

Down-regulated or lower (90):
- AI842136 (expressed sequence AI842136)
- Syde1 (synapse defective 1, Rho GTPase, homolog 1 (C. elegans))
- B230217O12Rik (RIKEN cDNA B230217O12 gene)
- Arid1b (AT-rich interaction domain 1B)
- Cldn4 (claudin 4)
- Kctd15 (potassium channel tetramerisation domain containing 15)
- Nnat (neuronatin)
- Gm10165 (predicted gene 10165)
- Rexo4 (REX4, 3'-5' exonuclease)
- Wdr35 (WD repeat domain 35)
- Bbc3 (BCL2 binding component 3)
- Zfp768 (zinc finger protein 768)
- Bst2 (bone marrow stromal cell antigen 2)
- Nhs (NHS actin remodeling regulator)
- Ppm1n (protein phosphatase, Mg2+/Mn2+ dependent, 1N (putative))
- Grb10 (growth factor receptor bound protein 10)
- D630023F18Rik (RIKEN cDNA D630023F18 gene)
- Phlda2 (pleckstrin homology like domain, family A, member 2)
- Dtx4 (deltex 4, E3 ubiquitin ligase)
- C230096K16Rik (RIKEN cDNA C230096K16 gene)
- Sox4 (SRY (sex determining region Y)-box 4)
- Igdcc4 (immunoglobulin superfamily, DCC subclass, member 4)
- Fez1 (fasciculation and elongation protein zeta 1)
- Irf2bp2 (interferon regulatory factor 2 binding protein 2)
- Notch3 (notch 3)
- Mex3a (mex3 RNA binding family member A)
- Mmrn2 (multimerin 2)
- Dcxr (dicarbonyl L-xylulose reductase)
- 5730410E19RIK
- Cnpy1 (canopy FGF signaling regulator 1)
- Sfrp4 (secreted frizzled-related protein 4)
- Tro (trophinin)
- Or8d4 (olfactory receptor family 8 subfamily D member 4)
- Dep1 (diabetic embryopathy 1)
- Has2 (hyaluronan synthase 2)
- Fndc3c1 (fibronectin type III domain containing 3C1)
- Socs2 (suppressor of cytokine signaling 2)
- Dbn1 (drebrin 1)
- Sall1 (spalt like transcription factor 1)
- Kat5 (K(lysine) acetyltransferase 5)
- Ttll6 (tubulin tyrosine ligase-like family, member 6)
- Rprm (reprimo, TP53 dependent G2 arrest mediator candidate)
- Bcl7a (B cell CLL/lymphoma 7A)
- Kif13a (kinesin family member 13A)
- Mvb12b (multivesicular body subunit 12B)
- Bahcc1 (BAH domain and coiled-coil containing 1)
- Msl1 (male specific lethal 1)
- Macroh2a2 (macroH2A.2 histone)
- Firre (functional intergenic repeating RNA element)
- Zfp750 (zinc finger protein 750)
- Meg3 (maternally expressed 3)
- Rian (RNA imprinted and accumulated in nucleus)
- Dmrt1 (doublesex and mab-3 related transcription factor 1)
- D930021H04Rik (RIKEN cDNA D930021H04 gene)
- Zfp365 (zinc finger protein 365)
- Neat1 (nuclear paraspeckle assembly transcript 1 (non-protein coding))
- Arl8a (ADP-ribosylation factor-like 8A)
- Ltb4r1 (leukotriene B4 receptor 1)
- Cuedc1 (CUE domain containing 1)
- Bdh2 (3-hydroxybutyrate dehydrogenase, type 2)
- Niban3 (niban apoptosis regulator 3)
- Flot2 (flotillin 2)
- Rtkn (rhotekin)
- 3021401N23Rik (RIKEN cDNA 3021401N23 gene)
- Zfp827 (zinc finger protein 827)
- Spaca4 (sperm acrosome associated 4)
- Ms4a10 (membrane-spanning 4-domains, subfamily A, member 10)
- Pitpnc1 (phosphatidylinositol transfer protein, cytoplasmic 1)
- Dclk2 (doublecortin-like kinase 2)
- Zfp704 (zinc finger protein 704)
- Ccnd1 (cyclin D1)
- Dnajc6 (DnaJ heat shock protein family (Hsp40) member C6)
- Myl9 (myosin, light polypeptide 9, regulatory)
- Dnajc22 (DnaJ heat shock protein family (Hsp40) member C22)
- Vezf1 (vascular endothelial zinc finger 1)
- Mettl27 (methyltransferase like 27)
- Apobec1 (apolipoprotein B mRNA editing enzyme, catalytic polypeptide 1)
- Zfp266 (zinc finger protein 266)
- Galnt6 (polypeptide N-acetylgalactosaminyltransferase 6)
- Mmp14 (matrix metallopeptidase 14 (membrane-inserted))
- Mirg (miRNA containing gene)
- Orai3 (ORAI calcium release-activated calcium modulator 3)
- Efs (embryonal Fyn-associated substrate)
- Gm3134 (predicted gene 3134)
- B4galnt4 (beta-1,4-N-acetyl-galactosaminyl transferase 4)
- Rnf125 (ring finger protein 125)
- Chaserr (CHD2 adjacent suppressive regulatory RNA)
- Naprt (nicotinate phosphoribosyltransferase)
- Nkx6-3 (NK6 homeobox 3)
- Lockd (lncRNA downstream of Cdkn1b)

Set: Kat5 KD mouse GSE11240 sample 1356
Study: GSE11240
